# CPC006 PC3 6H-ct-200783-10.0

Organism: Homo sapiens
Source: Enrichr library LINCS L1000 Chem Pert
Set type: genes differentially expressed after treatment with a drug or compound
Resource: https://clue.io/

Up-regulated or higher (114):
AASS, ABCC6, ABCC8, ADH5, ADRA1A, ALDH18A1, ALDOB, AMZ2, ANO2, AP1S1, AP2S1, APOE, ARHGAP12, ASPN, ATP2B2, ATP5F1E, ATP5MG, ATP6V0A1, AZGP1P1, BBX, BRCA2, BSPRY, BTD, C5, CA12,
CASP1, CCDC144A, CCDC25, CCKBR, CCND3, CD320, CD8B, CD93, CDC42EP1, CDC45, CHD5, CILP, CLEC16A, DCTN5, DICER1, DKC1, DNAH3, DOCK10, DUSP7, DYNC1LI2, DYRK1B, ENTPD6, EPOR, EPS8L1, FAXDC2,
FN1, FOXC2, GDI2, GNRHR, GYG2, HADHA, HDGFL3, HNF4G, HSP90B1, HSPH1, IDUA, IGHM, IL17RB, INVS, ITGB3, IVD, KCND3, KDM4C, KIAA0319, KLK8, KRT12, LAMP2, LAP3, LILRB3, LIMCH1,
LLPH, LOXL1, MAP4K5, MPP3, NPAS1, NPHS1, NPHS2, NPR2, NREP, PHGDH, PKLR, PNOC, POGLUT2, POLD4, PPP1R9A, PRC1, PTK2B, PTMA, RITA1, RNF34, SIGLEC8, SLC27A3, SLC35A1, SPICE1, STUM,
TADA3, TAFAZZIN, TGM2, TGS1, TJAP1, TMEM97, TRMT5, UBE2C, VAMP4, WASHC3, WASHC4, ZNF407, ZNF586, ZWILCH

Down-regulated or lower (111):
ACSBG1, ADAR, AKR1C1, AMACR, AQP1, ARFGEF1, ARHGAP25, ARHGAP35, ARHGEF17, ARID5B, ARPP19, ART3, ASAP2, ASAP3, ASMT, ASMTL, ATF1, ATF4, ATP2B1, ATP6V1D, ATXN10, ATXN2L, AURKA, B4GALT4, B4GALT7,
BAHCC1, BAIAP2, BBS10, BBS7, BEX4, BHLHE40, BNIP3L, C10orf95, CA4, CACNB1, CALHM2, CALM1, CAPN9, CARD10, CARMIL1, CASP10, CCDC106, CCDC33, CCDC40, CCHCR1, CDC14B, CDK5RAP3, CEP164, CEP72, CHCHD7,
CHN2, CLDN7, CTRB2, CYP2C9, DCAF6, DCP1A, DCPS, DICER1, DLEC1, DTX2, EMC7, ENPP1, ERAP1, ETF1, FDFT1, GGA2, GH1, GLUD2, GPD2, H2BC8, HCN2, HDAC6, HIPK3, HLA-DRA, HNRNPD,
HNRNPH3, HPCAL4, HS3ST1, HTR3A, HTR5A, IARS2, ILK, KCNQ3, KIAA0509, KIF14, LGI1, LPGAT1, MAMLD1, MRPL19, MTERF3, NALF2, NNT, NPRL2, NRAS, NUBP2, OGDH, PHKB, PLA2G15, PPP1R17, PPP2R5D,
PYGL, RAC2, RFX5, RUVBL1, SESN1, SLC25A5, SMNDC1, SPAG7, TMEM106C, TMEM230, ZNF148
